Sorafenib
Homo sapiens, Enrichr library LINCS L1000 Chem Pert Consensus Sigs

Set type: genes differentially expressed after treatment with a drug or compound
Resource: https://maayanlab.cloud/sigcom-lincs/#/Download

Up-regulated or higher (234):
EREG, BOP1, CBS, SLC1A4, ALOX5AP, IFRD1, SAP30, SLC38A1, DUSP12, POGK, SLC7A5, MTHFD2, FAM86B1, EIF2S2, SLC7A1, NDUFAF4, NT5E, APOL6, PCK2, TRIB3, STC2, SLC39A14, EPYC, ENPEP, MRPL12,
PSPH, PRNP, HOXB7, NNMT, SPRY1, PODXL, AMDHD2, NES, RPIA, GRB10, PHC2, LONP1, NPM3, SLC3A2, TMEM267, ZIC1, FOSL1, POLR1E, GFAP, ASS1, SMURF2, GTF3A, ALDH6A1, LARP6, VEGFA,
SLC7A11, DPH5, TMEM158, PFKP, HAX1, PFN2, TMEM176B, EIF5, IGFBP1, STEAP3, LMAN1, PHLDA1, PHGDH, LOX, MAN2A1, LRRC17, SLC20A1, NLE1, GOT1, ANXA3, TP53, TNFRSF12A, PTX3, ACTN1, NMD3,
UPP1, DNAJA3, SEH1L, KYAT3, CCNB1IP1, LMO4, PLXNA2, MOCOS, DDAH1, DDR2, PSAT1, IDO1, CDC42EP1, PLAC8, RRS1, PFDN2, KCNG1, ARHGEF2, LRIG1, PAM16, LRRC8D, DDX10, KRT18, SLC43A1, CANX,
CDC20, MLPH, CEBPB, MTHFD1, ZFAND1, RSL1D1, GBP1, MRPL15, DDIT4, SAMSN1, INHBE, FAM216A, CTH, NSMAF, DDIT3, ADGRE5, MRPS2, NXT1, GTPBP2, CAMK2N1, PUM3, IL15RA, MRPS10, XBP1, CD14,
TRAF5, UAP1, HSPA13, MTO1, KRT7, MRPL9, C1QA, POSTN, CXCL9, TSEN2, XPOT, MET, HOXB2, DCLK1, SPRY2, FGF2, EEF1E1, DTWD1, HDDC2, KDELR3, RNF187, GRIA2, TBC1D16, BCAT1, STAB1,
MPST, ARHGAP5, HOXB6, ZNF277, WDR41, EXOSC8, EVI2A, RIOX2, OLFML3, SET, MICAL2, ANK2, CEBPG, ZNF239, SPATS2L, RHOT1, MRPS18B, NUPR1, EPB41L4B, EIF4EBP1, DNAJC10, CHAC1, EGFR, ASNS, STK24,
UCK2, TRIP6, RCAN1, EMX2, ESRP1, SHMT2, TRMT11, PLPP2, HERPUD1, GALNT12, NUDT3, GALE, FANCG, TCEA1, FOXG1, GFPT1, APEX1, SH3YL1, SLC1A5, MGLL, GDF15, RFC4, CA2, FYN, ABCG1,
S100P, PYCR1, TMPRSS3, SLC16A1, MYC, HMGA2, CXCL10, PVR, PTP4A3, ENOPH1, RSL24D1, RAB23, CEACAM1, DUS4L, PDP1, MBP, TIMM9, IGF2BP3, SLCO1B3, EHF, WDR74, GADD45A, METTL5, TFF3, ECI1,
ATF4, RAD23A, PITX1, SCRG1, ADSL, DKK1, CLIC4, STOML2, CCPG1

Down-regulated or lower (245):
RSRP1 SLPI CHRDL1 PI3 MBD2 CD9 ID3 ADD3 BLNK TUBA4A KLK2 KRT5 LRP4 NDNF SLC1A1 POLR2A FASN NDRG1 GLA DHCR24 ATP6V0E1 AKR1C1 ABCC1 TDG SCGB1A1
KLF10 NDN CRABP2 NSG1 IDH2 PRKAR2B JUP DHRS2 TUBB6 E2F2 FHL1 S100A7 MAOA RHOB TFPI SPRR2B TUBB2A CYP4B1 PFKFB3 CGA HOPX MSMB HMGCR KDM3A HMGCS1
ALDOC AMACR KRT6B FADS1 TENT5A TUBA1A AKR1C2 NEU1 MAFB ABHD4 PBX3 CCNG2 BAG3 FLRT3 SGK1 FOS CYB5A SLC12A2 SFN TUBB4B CYP1B1 EMP2 BRD2 GOLGA8A ST6GALNAC2
ROBO1 FDPS MYL6 VCL FAM111A FAM53C SH3BGRL TIPARP GM2A KLK11 ACSL3 ERG28 PDZK1IP1 SPRR1A PRDX1 S100A8 CXADR FGFR3 KRT6A LDLR RRM2 HSPB8 IFI27 RAB11A EFNA1
PDCD4 UBL5 APOD PIK3IP1 ATP1B3 MARCKSL1 TMEM50A PLA2G2A SFPQ TPSB2 FAM13B CEMIP2 AQP3 SPRR3 TKTL1 CLCA2 GSTM3 TMT1A FGFBP1 S100A9 CES1 KRT13 PERP NXF1 ARID4B
CPM MMP1 DEGS1 NSDHL KLK3 GNAL IP6K2 TMEM45A BNIP3L RARRES1 HSPA6 TGFBR3 TM4SF1 HSPA1A CD52 HOXC6 GPX3 SFTPA2 SPOCK1 SQLE ELOVL5 PIP BTG2 TNFAIP3 DNAJB4
JUNB SCML1 SCD FDFT1 KRT15 ADRB2 MICB LYPD3 SWAP70 TLE4 FXYD3 MYB BAMBI SFTPC GPNMB SLC25A1 TMEM164 INSIG1 RFX5 KRT14 SLCO3A1 PTHLH FADS2 TIMP3 HSD17B7
TSPYL5 CSRP2 KYNU FASTKD5 VAV3 VWA5A HNRNPH2 GNAI1 TBX3 TM7SF2 KLHL24 CHCHD7 YTHDF2 NKX3-1 MSMO1 IPO13 ID2 DLX2 EBP SERPINA3 RDH11 LSS FOXO4 NUSAP1 CDKN1A
DHCR7 IL2RG PIK3R3 AFF1 S100A10 MAGEA1 SELENOP NEFH TOB1 TP53I3 PTGER4 TRIM29 ZNF185 MAF RAB11FIP1 TMSB15A GPRC5A SC5D ADM DNAJB1 HECA DBI DACH1 ADIPOR2 CYP51A1
GOLGA8H YPEL5 FOSB SPRR1B TPSAB1 QPCT OPN3 WDTC1 HBP1 DSP IDI1 CRYBG1 TBC1D9 TSPAN13 TP63 TACSTD2 GAS1 COCH SERPINF1 ACAT2
